Organism: Homo sapiens
Source: Enrichr library LINCS L1000 Chem Pert
Set type: genes differentially expressed after treatment with a drug or compound
Resource: https://clue.io/

Up-regulated or higher (37):
- ADCK2 (aarF domain containing kinase 2)
- ADH5 (alcohol dehydrogenase 5 (class III), chi polypeptide)
- AGK (acylglycerol kinase)
- ALDH3A1 (aldehyde dehydrogenase 3 family member A1)
- ATP2C1 (ATPase secretory pathway Ca2+ transporting 1)
- BEND5 (BEN domain containing 5)
- BIN3-IT1 (BIN3 intronic transcript 1)
- BNC2 (basonuclin zinc finger protein 2)
- C5 (complement C5)
- CAPNS1 (calpain small subunit 1)
- CAPRIN1 (cell cycle associated protein 1)
- CAPZA2 (capping actin protein of muscle Z-line subunit alpha 2)
- CASKIN2 (CASK interacting protein 2)
- CDC14A (cell division cycle 14A)
- CLASP2 (cytoplasmic linker associated protein 2)
- CLEC11A (C-type lectin domain containing 11A)
- CTF1 (cardiotrophin 1)
- CUL5 (cullin 5)
- DHRS12 (dehydrogenase/reductase 12)
- DIAPH1 (diaphanous related formin 1)
- EBP (EBP cholestenol delta-isomerase)
- ELP4 (elongator acetyltransferase complex subunit 4)
- FN1 (fibronectin 1)
- FRS2 (fibroblast growth factor receptor substrate 2)
- GABBR2 (gamma-aminobutyric acid type B receptor subunit 2)
- HHLA1 (HHLA1 neighbor of OC90)
- INVS (inversin)
- ITGAE (integrin subunit alpha E)
- LOC440434
- LOXL1 (lysyl oxidase like 1)
- NUP62 (nucleoporin 62)
- PTGDR (prostaglandin D2 receptor)
- PTK2B (protein tyrosine kinase 2 beta)
- RNF34 (ring finger protein 34)
- SHB (SH2 domain containing adaptor protein B)
- TAX1BP1 (Tax1 binding protein 1)
- TFEB (transcription factor EB)

Down-regulated or lower (18):
ITGA2B, FAM234B, LDAH, PTPN21, TXNL4B, BZW1, NOX4, CLUL1, ENPP1, GFAP, CALU, CDC16, PRPF18, CARMIL1, SPAG7, CHMP6, ID4, IFT74

Gene set: CPC014 HEPG2 6H-s1173-10.0
